Organism: Homo sapiens
Source: Harmonizome dataset CMAP Signatures of Differentially Expressed Genes for Small Molecules
Set type: small molecule perturbation
Association: gene-small molecule associations by differential expression of gene following small molecule perturbation
Measurement: gene expression by microarray

Increased expression (98):
- CACNB1 (calcium voltage-gated channel auxiliary subunit beta 1)
- FURIN (furin, paired basic amino acid cleaving enzyme)
- ENTPD1 (ectonucleoside triphosphate diphosphohydrolase 1)
- TWF1 (twinfilin actin binding protein 1)
- ZCCHC24 (zinc finger CCHC-type containing 24)
- GAMT (guanidinoacetate N-methyltransferase)
- FN1 (fibronectin 1)
- VPS9D1 (VPS9 domain containing 1)
- PRKCQ (protein kinase C theta)
- ZNF350 (zinc finger protein 350)
- RNF126P1 (ring finger protein 126 pseudogene 1)
- KLF9 (KLF transcription factor 9)
- ATAT1 (alpha tubulin acetyltransferase 1)
- SCUBE2 (signal peptide, CUB domain and EGF like domain containing 2)
- IL2 (interleukin 2)
- SIK3 (SIK family kinase 3)
- ZNF134 (zinc finger protein 134)
- GNG4 (G protein subunit gamma 4)
- STRN (striatin)
- SNW1 (SNW domain containing 1)
- NR2C1 (nuclear receptor subfamily 2 group C member 1)
- ERN2 (endoplasmic reticulum to nucleus signaling 2)
- LAMB4 (laminin subunit beta 4)
- FAS (Fas cell surface death receptor)
- HPGD (15-hydroxyprostaglandin dehydrogenase)
- ZNF747 (zinc finger protein 747)
- PLSCR4 (phospholipid scramblase 4)
- RGS10 (regulator of G protein signaling 10)
- NF1 (neurofibromin 1)
- APLP1 (amyloid beta precursor like protein 1)
- GAS7 (growth arrest specific 7)
- RGS14 (regulator of G protein signaling 14)
- IKZF4 (IKAROS family zinc finger 4)
- GPR137 (G protein-coupled receptor 137)
- FDPS (farnesyl diphosphate synthase)
- SFI1 (SFI1 centrin binding protein)
- TET3 (tet methylcytosine dioxygenase 3)
- GPR27 (G protein-coupled receptor 27)
- HYAL3 (hyaluronidase 3)
- CPNE7 (copine 7)
- NAIP (NLR family apoptosis inhibitory protein)
- ZFTRAF1 (zinc finger TRAF-type and ring finger containing 1)
- LTB (lymphotoxin beta)
- CBFA2T2 (CBFA2/RUNX1 partner transcriptional co-repressor 2)
- TMEM80 (transmembrane protein 80)
- GPATCH4 (G-patch domain containing 4 (gene/pseudogene))
- COMMD4 (COMM domain containing 4)
- TCF7L2 (transcription factor 7 like 2)
- ZNF770 (zinc finger protein 770)
- PCDHB13 (protocadherin beta 13)
- RSPH14 (radial spoke head 14 homolog)
- RANBP3 (RAN binding protein 3)
- MAPK8 (mitogen-activated protein kinase 8)
- CA4 (carbonic anhydrase 4)
- NOP16 (NOP16 nucleolar protein)
- ADPRM (ADP-ribose/CDP-alcohol diphosphatase, manganese dependent)
- GAL (galanin and GMAP prepropeptide)
- F3 (coagulation factor III, tissue factor)
- ZNF646 (zinc finger protein 646)
- THBS3 (thrombospondin 3)
- PICALM (phosphatidylinositol binding clathrin assembly protein)
- SLC30A5 (solute carrier family 30 member 5)
- ESR1 (estrogen receptor 1)
- PTPN14 (protein tyrosine phosphatase non-receptor type 14)
- NMT2 (N-myristoyltransferase 2)
- NR4A1 (nuclear receptor subfamily 4 group A member 1)
- RPS6KA6 (ribosomal protein S6 kinase A6)
- TLE1 (TLE family member 1, transcriptional corepressor)
- SMAD3 (SMAD family member 3)
- RBFOX2 (RNA binding fox-1 homolog 2)
- LOC100131510
- UBXN1 (UBX domain protein 1)
- CD83 (CD83 molecule)
- ARID3B (AT-rich interaction domain 3B)
- DDR1-DT (DDR1 divergent transcript)
- WFDC2 (WAP four-disulfide core domain 2)
- IFNA14 (interferon alpha 14)
- SAFB (scaffold attachment factor B)
- RAB28 (RAB28, member RAS oncogene family)
- SERPINA5 (serpin family A member 5)
- XRCC4 (X-ray repair cross complementing 4)
- CNGB3 (cyclic nucleotide gated channel subunit beta 3)
- MAN2A2 (mannosidase alpha class 2A member 2)
- SYN2 (synapsin II)
- SETD1A (SET domain containing 1A, histone lysine methyltransferase)
- HRK (harakiri, BCL2 interacting protein)
- HLA-DPA1 (major histocompatibility complex, class II, DP alpha 1)
- FBXL7 (F-box and leucine rich repeat protein 7)
- PRKAR1B (protein kinase cAMP-dependent type I regulatory subunit beta)
- ANKMY1 (ankyrin repeat and MYND domain containing 1)
- QPCTL (glutaminyl-peptide cyclotransferase like)
- MPPED2 (metallophosphoesterase domain containing 2)
- ITGB3 (integrin subunit beta 3)
- PTGDR2 (prostaglandin D2 receptor 2)
- RGS20 (regulator of G protein signaling 20)
- GMPR (guanosine monophosphate reductase)
- CTSZ (cathepsin Z)
- ORC5 (origin recognition complex subunit 5)

Decreased expression (99):
DAPP1, DNAAF2, STBD1, TBC1D12, GDI1, REEP4, SLC17A5, ABTB2, MTHFSD, ZNF180, LNPEP, FBXW7, ZNF318, HIRA, RCBTB1, TRMT13, TRNAU1AP, PARD6A, ZNF432, DGCR11, PTBP2, PLCXD1, TPTE, PLCB3, CABYR,
SCPEP1, GABPA, ITPRID2, RNF170, SPIDR, METTL4, VASH1, COL4A5, PLXNA3, AKT1, MAP1S, KRABD4, TRPM4, PNPLA6, LZTR1, MNX1, MAP7D1, KLF3, CLASP1, RP2, TPST2, ZCWPW1, ZNF573, NDRG1, WDR18,
NBEAL2, FLJ22184, GUSBP3, PROCR, CIC, GNPDA1, LRIG1, BAP1, MRM1, PTK6, LRRC8E, C14orf132, SH2D4A, CAMTA2, CLDN15, ZNF184, PISD, SLC2A6, GNE, WBP2, THAP1, PTPRU, WDR7, SLC2A8, LIG1,
TMOD3, C6orf47, BRD1, MFSD11, SIDT1, TMEM120B, SGTA, URB2, LZTFL1, CHKB, ITGA2, COQ6, CEMIP2, CISH, DENND4A, GPR19, TMEM127, RARS1, SCAMP3, RABL3, IRF2BP1, UAP1L1, H2AC8, RAD54L

Set: epirizole-1681
